Organism: Mus musculus
Source: Enrichr library RNAseq Automatic GEO Signatures Mouse
Set type: genes differentially expressed between conditions of a GEO RNA-seq study

Up-regulated or higher (250):
2810459M11Rik, 9530068E07Rik, A2m, Adamts1, Adamtsl3, Add3, Adora1, Ahcyl, Akna, Akr1b8, Aldh1l2, Ampd3, Angpt1, Angptl4, Ano6, Antxr1, Aqp4, Arhgef4, Asap3, Aspg, Atp1a1, Atp1b1, Atp1b2, B3galt2, B4galt5,
BC022687, Bcl3, Bhlhe40, C1rl, C3, C4b, Ca8, Cab39l, Cacng5, Cadm4, Cav2, Cbr2, Ccdc24, Ccdc40, Ccdc74a, Cchcr1, Ccl12, Ccl2, Ccl7, Cd44, Cd68, Cd9, Cdk5rap2, Cebpa, Cebpb,
Cebpd, Cela1, Celsr2, Chi3l1, Chl1, Cic, Cldn2, Clip3, Cmtm4, Cnmd, Cnn3, Col16a1, Col27a1, Col5a3, Cpne8, Csf1, Cxcl1, Cxcl5, Dbi, Dbndd2, Dhrs1, Dkk3, Dnaaf19, Dnah10, Drc7,
Dst, Dynlt1-ps1, Eepd1, Efemp2, Efr3b, Eif1a, Eif1b, Eif4a-ps4, Endou, Eno4, Enox1, Erbin, Etv6, F13a1, F5, Fam167a, Fam187a, Fas, Fcgr2b, Fcna, Fgf2, Fgfrl1, Flnc, Flot1, Gbp7,
Gfap, Gfpt2, Gfra1, Ggta1, Gldn, Glycam1, GM11518, Gm13394, Gm14648, Gm28437, Gm4202, Gm6133, Gpnmb, Gpr161, Grm5, Gsn, Gsr, Hmga1, Hmox1, Hs6st1, Hspb6, Icam1, Igfbp5, Igsf10, Il13ra1,
Il1r1, Ildr2, Ip6k3, Iqgap1, Irf9, Irgm1, Kcnip3, Kif18a, Lamp2, Lgals3bp, Lgi4, Lilrb4a, Lpgat1, Lratd1, Lrig1, Lrtm2, Ltbr, Lypla2, Lyve1, Mamdc2, Man1a, Map3k14, Mcm4, Mef2b, Hgf, Met,
Mfap3l, Mfhas1, Mien1, Mki67, Mmd, Mrc1, Mrps6, Msantd3, Msr1, Mt2, Myd88, Myo7a, Naprt, Ncam2, Nek6, Neto2, Nfasc, Nln, Nlrc5, Nme2, Npr3, Oat, Osmr, Parp3, Pdia4,
Pdlim4, Pdpn, Plau, Plce1, Plpp1, Plscr2, Plxnd1, Ppl, Prkca, Pros1, Prrx2, Ptges, Ptpn12, Ptx3, Ralgds, Rasgrp1, Rem2, Rgl1, Robo1, Rrbp1, Rtn4, S100a10, S100a13, S100a16, S100a6,
S1pr3, Sbno2, Sdc3, Sdc4, Septin11, Serpina3n, Serpinf2, Serping1, Shisa5, Siglec1, Slc14a1, Slc1a4, Slc22a4, Slc39a1, Slc39a14, Slc4a10, Slc4a8, Slc5a3, Slc7a8, Smoc1, Snapc2, Socs3, Sorbs1, Stat3, Steap4,
Stk40, Stom, Sulf1, Syt11, Szrd1, Tfcp2l1, Tgm1, Timp1, Tmem176a, Tmem176b, Tmod2, Tnf, Tnfrsf12a, Tnfrsf1a, Tuba1a, Tubb6, Tvp23a, Txnrd1, Ubr7, Usp24, Vim, Vwa5a, Wfs1, Zfp703

Down-regulated or lower (250):
Ltbp4, Nlrp5, Depdc5, Flt1, Tpcn2, Clic5, Adamtsl2, Ptprb, Pld4, Bcl6b, Map4k2, Htra1, Eps8l1, 4930447A16Rik, Nckap1l, Lgr4, Swap70, Per3, Cldn5, Rgs10, Slc46a3, Slc40a1, Cpeb4, Bscl2, Klhl40,
Lrrc3, Ttc4, Naip2, Speer4a3, Abca12, Tprkb, Gvin-ps2, Id4, Nudt7, Myt1, Apln, Dennd1a, Slco2b1, Glyctk, Chfr, Tifab, Nr1d1, Rfxank, Rap1gap2, Plcg1, Arhgap24, Baz2b, Lef1, Gpcpd1, Glul,
Sox18, Gjc3, Il10ra, Hexb, Arap3, Ppargc1a, Bmal1, Ca2, Epn2, Lmo2, Gm18290, Pde8b, Deaf1, Reln, Irak2, Kirrel2, Slc19a3, Fgd2, Bcan, Polr3h, Osbpl9, Tbx1, Hrh1, Cyp27a1, Gstm5,
Kmt5c, RP23-114A6.7, Hes1, Col24a1, Pld1, Plcb1, Nherf2, RP24-156K15.2, Rac3, Ndnf, Clmn, Rgcc, Tes, Rnf125, Disp3, Gm14098, Cxcl12, Emx2, Cpsf6, C1qc, Proser2, Castor1, St8sia4, Csf3r, Chst1,
Siglech, Kif5a, Gm15399, Mpeg1, Ighm, E130208F15Rik, A730015C16Rik, Bin2, Smarca2, Khnyn, Fcrl2, Gm11627, Phactr3, Tmem119, Slc6a6, Hmcn1, Fcgr3, Kitl, Elmo1, Adamts9, Plcl1, Alpl, Dhrs9, Efhd2, Dhrs3,
Itgam, Slc39a12, Mal, Kdr, Sgpp2, Lrrn3, Cx3cr1, Fat2, Nwd1, Vsir, Sox17, Tdrp, Pdgfra, Cbx7, Fosb, Laptm5, Slc7a1, Klf4, Gna15, Rps13-ps1, Trem2, Dach1, Uty, Ivd, Gpr17,
Abca8a, Inpp5d, Slc25a36, Garem1, Atp6-ps, Atf3, Gm13285, Matn4, Flvcr2, Mertk, Gpr165, Lpcat2, Gm10490, Tmem132d, P2ry12, Asic4, Atxn7l1, Map3k15, Pik3r5, Lipo2, Timp4, Cox11, Ikzf1, Pik3cg, Havcr2,
Tinagl1, Glrx, Kifc3, Sgk3, Ppp1r3g, Lyz3, Gm5403, Apol6, Ezh1, Pla2g7, Csf1r, Drp2, Gkn3, Deptor, Nt5c2, Polr3gl, Stard9, Ncf1, Fam13c, Sycp2, Slc2a5, Gldc, Csdc2, Uhrf2, Klb,
Selplg, Prpf39, Trim65, Gm12439, AI464131, Rpl36a-ps2, Dpf3, Thsd1, Sox8, Slco1c1, Saa4, Rgs12, Rasal3, Tnfaip8l2, Hlf, Shisal1, Olfml3, Tnfsf13, Pcdh15, Nol4, Ddc, Flrt1, Smad7, Zic3, Snrk,
Vcan, Sirt7, Fes, Adamts10, Kctd12, Rap1gap, Hjurp, Whamm, Gpr34, Kcnk1, Nphs1, Entpd1, Gdf10, Ly86, Etv5, Abi3, Ccdc141, Rbm8a2, Notch4, Pcyt2, Actr5, Hdac8, Ctss, Nif3l1, Tmem44

Set: Profiling Astrocytes Microglial Ablation GSE142022 1
Study: GSE142022
